# CPC013 SKB 24H-s1367-10.0

Organism: Homo sapiens
Source: Enrichr library LINCS L1000 Chem Pert
Set type: genes differentially expressed after treatment with a drug or compound
Resource: https://clue.io/

Up-regulated or higher (180):
ABHD5, ADAM20, ADAM28, ADCY7, AGAP2, AGK, AKAP8, AP2S1, ARHGAP19, ARID1A, ARID4B, ARL2BP, ARNT2, ARPC4, ASMT, ASMTL, ATF4, ATG10, ATG3, ATP1A1, ATP6V0C, ATP6V1C1, ATP6V1E1, ATXN7L1, B3GALT2,
BABAM2, BAZ2A, BBIP1, BBS10, BCL2L1, BCL7A, BDH1, BEND5, BLVRB, BNC2, BRAP, BRCA2, BTF3, BTN3A3, BTRC, C6orf62, CAB39, CACNB1, CALM1, CALU, CAND1, CAND2, CANT1, CAPRIN2, CASKIN2,
CASP1, CAT, CCR3, CD40, CD47, CDC14B, CDC42BPA, CDH19, CEACAM1, CEP57, CGREF1, CHCHD7, CIB2, CKLF, CLEC4A, CLN3, CLPP, COQ8A, CRB1, CREBBP, CREBZF, CYP2A7, DCTD, DCTN5, DCUN1D4,
DDX27, DICER1, DNAJA2, DPM3, DUSP3, DYNLL1, EDA, EDN1, EED, ENPP1, EPB41L1, EPHA7, ERAP1, ERC2-IT1, ERG28, ETV5, EVL, FAH, FAM184A, FGFR2, FN1, FOXD2, FOXN3, FUT9, FZD1,
GAPDH, GCAT, GDI2, GGA2, GOLGB1, GOLM1, GORASP2, GP9, GPC1, GRK5, GSK3A, GSTZ1, HDGFL3, HERPUD1, HFE, HYMAI, IER3IP1, IFNA2, IGFBP1, IL13RA1, ILF3, IQCH, ISL1, ITFG2, KCNF1,
KIF5C, KRT16, LPCAT4, LSM14A, M6PR, MAB21L2, MAP2K2, MBD1, MCOLN1, MEIS3P1, MELK, MRM1, MSX1, MTF2, MTMR7, MYDGF, NABP2, NBR1, NCR3, NEK3, NFX1, NIT1, NOL3, NOX4, NPC1,
NTRK2, PAN2, PFKL, PLXNC1, PPAN, PPARD, PPIB, PPIC, PPID, PPP1R7, PRDX3, PRDX4, PROS1, RAB3GAP2, RASGRF1, RPA3, RRP12, SCAND1, SMAD3, SPAG4, SYK, TENT4A, TMEM230, TSKU, UBE2L6,
USP6NL, VAT1, WIPF2, XBP1, ZNF274

Down-regulated or lower (117):
- ABCG1 (ATP binding cassette subfamily G member 1)
- ABI2 (abl interactor 2)
- AKAP9 (A-kinase anchoring protein 9)
- ALDH9A1 (aldehyde dehydrogenase 9 family member A1)
- ALDOA (aldolase, fructose-bisphosphate A)
- ALPK1 (alpha kinase 1)
- ANGEL2 (angel homolog 2)
- ATP2B2 (ATPase plasma membrane Ca2+ transporting 2)
- ATP6V0A1 (ATPase H+ transporting V0 subunit a1)
- BDH2 (3-hydroxybutyrate dehydrogenase 2)
- BRD4 (bromodomain containing 4)
- C13ORF41
- C1GALT1 (core 1 synthase, glycoprotein-N-acetylgalactosamine 3-beta-galactosyltransferase 1)
- CACNB2 (calcium voltage-gated channel auxiliary subunit beta 2)
- CAP1 (cyclase associated actin cytoskeleton regulatory protein 1)
- CAPRIN1 (cell cycle associated protein 1)
- CBFA2T2 (CBFA2/RUNX1 partner transcriptional co-repressor 2)
- CCDC30 (coiled-coil domain containing 30)
- CD84 (CD84 molecule)
- CLEC1B (C-type lectin domain family 1 member B)
- COQ4 (coenzyme Q4)
- COX7A2 (cytochrome c oxidase subunit 7A2)
- CRCP (CGRP receptor component)
- CTBP2 (C-terminal binding protein 2)
- CTSS (cathepsin S)
- CTSZ (cathepsin Z)
- CYBB (cytochrome b-245 beta chain)
- DBP (D-box binding PAR bZIP transcription factor)
- DDX11 (DEAD/H-box helicase 11)
- DECR2 (2,4-dienoyl-CoA reductase 2)
- DEFB1 (defensin beta 1)
- DLGAP4 (DLG associated protein 4)
- DPF2 (double PHD fingers 2)
- DPY19L2P2 (DPY19L2 pseudogene 2)
- DYNLT3 (dynein light chain Tctex-type 3)
- E2F1 (E2F transcription factor 1)
- ECPAS (Ecm29 proteasome adaptor and scaffold)
- EFCAB11 (EF-hand calcium binding domain 11)
- EIF1AX (eukaryotic translation initiation factor 1A X-linked)
- EPAS1 (endothelial PAS domain protein 1)
- ERAL1 (Era like 12S mitochondrial rRNA chaperone 1)
- ESRRA (estrogen related receptor alpha)
- EXTL3 (exostosin like glycosyltransferase 3)
- FABP6 (fatty acid binding protein 6)
- FERMT2 (FERM domain containing kindlin 2)
- FOXC2 (forkhead box C2)
- FOXM1 (forkhead box M1)
- FUBP1 (far upstream element binding protein 1)
- GABRA4 (gamma-aminobutyric acid type A receptor subunit alpha4)
- GMNN (geminin DNA replication inhibitor)
- GTF3A (general transcription factor IIIA)
- HAX1 (HCLS1 associated protein X-1)
- IGFALS (insulin like growth factor binding protein acid labile subunit)
- IL12A (interleukin 12A)
- IL6ST (interleukin 6 cytokine family signal transducer)
- INSL6 (insulin like 6)
- INVS (inversin)
- ISG20L2 (interferon stimulated exonuclease gene 20 like 2)
- JPT2 (Jupiter microtubule associated homolog 2)
- KCND3 (potassium voltage-gated channel subfamily D member 3)
- KIAA0319L (KIAA0319 like)
- KLK2 (kallikrein related peptidase 2)
- LAMB4 (laminin subunit beta 4)
- LHCGR (luteinizing hormone/choriogonadotropin receptor)
- LRRC75B (leucine rich repeat containing 75B)
- LRTM1 (leucine rich repeat transmembrane protein 1)
- LSM5 (LSM5 homolog, U6 small nuclear RNA and mRNA degradation associated)
- MAGOHB (mago homolog B, exon junction complex subunit)
- MAPK13 (mitogen-activated protein kinase 13)
- MEAK7 (MTOR associated protein MEAK7)
- MFNG (MFNG O-fucosylpeptide 3-beta-N-acetylglucosaminyltransferase)
- MOG (myelin oligodendrocyte glycoprotein)
- MRNIP (MRN complex interacting protein)
- MYC (MYC proto-oncogene, bHLH transcription factor)
- NALF2 (NALCN channel auxiliary factor 2)
- NPHS2 (NPHS2 stomatin family member, podocin)
- NTRK2 (neurotrophic receptor tyrosine kinase 2)
- NUP98 (nucleoporin 98 and 96 precursor)
- OR10J1 (olfactory receptor family 10 subfamily J member 1)
- P2RY13 (purinergic receptor P2Y13)
- PGRMC1 (progesterone receptor membrane component 1)
- PHC1 (polyhomeotic homolog 1)
- PLEKHH3 (pleckstrin homology, MyTH4 and FERM domain containing H3)
- POLB (DNA polymerase beta)
- POLR1HASP (POLR1H antisense, pseudogene)
- PPAT (phosphoribosyl pyrophosphate amidotransferase)
- PPFIBP2 (PPFIB scaffold protein 2)
- PPIA (peptidylprolyl isomerase A)
- PPWD1 (peptidylprolyl isomerase domain and WD repeat containing 1)
- PRDX6 (peroxiredoxin 6)
- PROM1 (prominin 1)
- PTCD1 (pentatricopeptide repeat domain 1)
- PYGL (glycogen phosphorylase L)
- RAB3GAP1 (RAB3 GTPase activating protein catalytic subunit 1)
- RADX (RPA1 related single stranded DNA binding protein, X-linked)
- RASGRP2 (RAS guanyl releasing protein 2)
- RB1 (RB transcriptional corepressor 1)
- RBM8A (RNA binding motif protein 8A)
- RNF34 (ring finger protein 34)
- SMYD3 (SET and MYND domain containing 3)
- SPDL1 (spindle apparatus coiled-coil protein 1)
- SYNRG (synergin gamma)
- TADA3 (transcriptional adaptor 3)
- TALDO1 (transaldolase 1)
- TANC2 (tetratricopeptide repeat, ankyrin repeat and coiled-coil containing 2)
- TBC1D1 (TBC1 domain family member 1)
- TCAF1 (TRPM8 channel associated factor 1)
- TDRD3 (tudor domain containing 3)
- TF (transferrin)
- TGM3 (transglutaminase 3)
- TMEM109 (transmembrane protein 109)
- UBE2J1 (ubiquitin conjugating enzyme E2 J1)
- VCL (vinculin)
- WDR83OS (WD repeat domain 83 opposite strand)
- ZNF821 (zinc finger protein 821)
- ZNF83 (zinc finger protein 83)
- ZNF839 (zinc finger protein 839)
